Organism: Homo sapiens
Source: Enrichr library LINCS L1000 Chem Pert
Set type: genes differentially expressed after treatment with a drug or compound
Resource: https://clue.io/

Up-regulated or higher (86):
- ABCF2 (ATP binding cassette subfamily F member 2)
- ACTB (actin beta)
- ACTG1 (actin gamma 1)
- ADM (adrenomedullin)
- AK2 (adenylate kinase 2)
- AMACR (alpha-methylacyl-CoA racemase)
- AMDHD2 (amidohydrolase domain containing 2)
- AOX1 (aldehyde oxidase 1)
- APEH (acylaminoacyl-peptide hydrolase)
- APOE (apolipoprotein E)
- ARHGAP28 (Rho GTPase activating protein 28)
- ARSD (arylsulfatase D)
- ASAP3 (ArfGAP with SH3 domain, ankyrin repeat and PH domain 3)
- ASB4 (ankyrin repeat and SOCS box containing 4)
- ASRGL1 (asparaginase and isoaspartyl peptidase 1)
- ATP6V0E1 (ATPase H+ transporting V0 subunit e1)
- ATRAID (all-trans retinoic acid induced differentiation factor)
- BHLHE40 (basic helix-loop-helix family member e40)
- C11ORF48
- CA4 (carbonic anhydrase 4)
- CALM1 (calmodulin 1)
- CAPZB (capping actin protein of muscle Z-line subunit beta)
- CCDC106 (coiled-coil domain containing 106)
- CCDC22 (CCC complex scaffolding subunit CCDC22)
- CCL18 (C-C motif chemokine ligand 18)
- CCL25 (C-C motif chemokine ligand 25)
- CCR9 (C-C motif chemokine receptor 9)
- CDC40 (cell division cycle 40)
- CDH3 (cadherin 3)
- CDHR1 (cadherin related family member 1)
- CEP76 (centrosomal protein 76)
- CFLAR (CASP8 and FADD like apoptosis regulator)
- CGGBP1 (CGG triplet repeat binding protein 1)
- CLN5 (CLN5 lysosomal BMP synthase)
- COL8A2 (collagen type VIII alpha 2 chain)
- CORO1A (coronin 1A)
- CREB1 (cAMP responsive element binding protein 1)
- CROCC (ciliary rootlet coiled-coil, rootletin)
- CRTC1 (CREB regulated transcription coactivator 1)
- CRX (cone-rod homeobox)
- CYLD (CYLD lysine 63 deubiquitinase)
- CYP2E1 (cytochrome P450 family 2 subfamily E member 1)
- CYP3A43 (cytochrome P450 family 3 subfamily A member 43)
- DDIT4 (DNA damage inducible transcript 4)
- DNAH9 (dynein axonemal heavy chain 9)
- DRD2 (dopamine receptor D2)
- ERAP1 (endoplasmic reticulum aminopeptidase 1)
- FBXL12 (F-box and leucine rich repeat protein 12)
- FBXO11 (F-box protein 11)
- FOXC2 (forkhead box C2)
- FOXRED2 (FAD dependent oxidoreductase domain containing 2)
- GRID2 (glutamate ionotropic receptor delta type subunit 2)
- HDAC6 (histone deacetylase 6)
- HEBP1 (heme binding protein 1)
- HEMK1 (HemK methyltransferase 1, mitochondrial release factors N(5)-glutamine)
- HLF (HLF transcription factor, PAR bZIP family member)
- HLTF (helicase like transcription factor)
- HOMER2 (homer scaffold protein 2)
- HSD17B11 (hydroxysteroid 17-beta dehydrogenase 11)
- IFNGR1 (interferon gamma receptor 1)
- IFT122 (intraflagellar transport 122)
- IKBKB (inhibitor of nuclear factor kappa B kinase subunit beta)
- IKBKE (inhibitor of nuclear factor kappa B kinase subunit epsilon)
- JPT2 (Jupiter microtubule associated homolog 2)
- JUN (Jun proto-oncogene, AP-1 transcription factor subunit)
- LOXL1 (lysyl oxidase like 1)
- MNAT1 (MNAT1 component of CDK activating kinase)
- NOSIP (nitric oxide synthase interacting protein)
- NPAS2 (neuronal PAS domain protein 2)
- NPC1 (NPC intracellular cholesterol transporter 1)
- PKP3 (plakophilin 3)
- PPP1CC (protein phosphatase 1 catalytic subunit gamma)
- PRKAG2 (protein kinase AMP-activated non-catalytic subunit gamma 2)
- RAC2 (Rac family small GTPase 2)
- SH3BP5 (SH3 domain binding protein 5)
- SKIC2 (SKI2 subunit of superkiller complex)
- SLC27A3 (solute carrier family 27 member 3)
- SLC5A6 (solute carrier family 5 member 6)
- SNCA (synuclein alpha)
- TAF6 (TATA-box binding protein associated factor 6)
- TBC1D1 (TBC1 domain family member 1)
- TCERG1 (transcription elongation regulator 1)
- TFEB (transcription factor EB)
- THAP11 (THAP domain containing 11)
- TRIM13 (tripartite motif containing 13)
- UBQLN2 (ubiquilin 2)

Down-regulated or lower (91):
WASF3, AKR1C1, PAFAH1B3, DEGS1, DPY19L1, HIF1AN, MYL9, COL5A1, EIF5A, ITGB2, CENPA, ATP8B4, ARL1, CD86, CD47, ATP5MJ, ANKRD27, EGFR, CDKL5, APPBP2, DAXX, COPS7B, ADAMTS7, TDP2, FERMT2,
COPS8, CLEC7A, EED, ARMC8, CA12, ITGA2B, ADCY2, FGFR1, ANKRD36BP2, CDKL3, CALCRL, CALU, CNOT4, TDRD3, GPATCH3, FOLH1, HROB, ERG28, AJAP1, TMEM230, NRSN2, COA1, OGDH, NENF, CIB2,
C2CD2, ADCK2, GART, FLAD1, CCHCR1, ZDHHC6, TOR1A, TIMM17B, ACTB, GFI1B, GNAS, ADAM5, BCAT1, FLJ11292, RENBP, LSR, COL4A6, ATG3, CLDN11, GLRX, CPS1-IT1, BLOC1S1, CLPP, BTN3A1, GPX7,
IDH3G, APAF1, TFDP1, CDK16, ARHGDIB, DRD1, CDC14B, CES3, CD84, GUCY1A2, ELMO1, HESX1, STAT5B, BCAP29, ACKR4, DUSP3

Gene list: CPC006 A549 24H-methylene blue-10.0
